Set: Febrile Trpv Channel-Regulated Notch-Dependent GSE152757 1
Species: Mus musculus
Database: Enrichr library RNAseq Automatic GEO Signatures Mouse
Study: GSE152757
Set type: genes differentially expressed between conditions of a GEO RNA-seq study

Up-regulated or higher (250):
4930523C07Rik, AB124611, Abcg3, Abhd8, Abi3, Acap1, Acot2, Acp5, Acsf2, Acss1, Acss2, Acvrl1, Adamts14, Afp, Agfg2, AI467606, Aldh2, Ampd1, Ampd3, Anxa6, Ap3m2, Appl2, Arhgap15, Arhgap9, Arhgef6,
Arl4c, Atosa, B4galt1, Bbs9, Bin2, C2cd2l, Camk2g, Capn2, Cbx4, Ccdc125, Ccdc69, Cd200r1, Cd22, Cd226, Cd7, Cdkn2d, Cers6, Cited2, Ckb, Cmpk2, Cnr2, Ctsa, Ctsd, Ctso, Dbp,
Ddrgk1, Ddx60, Dhx58, Dtx1, Dusp10, Dzip1, E2f2, Entpd5, Entrep3, Epsti1, Evl, Eya2, Fam111a, Fam117a, Fam78a, Fbxl4, Fbxo17, Fli1, Flt3l, Fos, Frat2, G430095P16Rik, Gabrr2, Gadd45a, Ggt5,
Gm11346, Gm8113, Gng2, Grk6, Gsn, Gucd1, H1f2, H2-Ob, Hadh, Hba-a1, Hba-a2, Hbb-bs, Hbb-bt, Hid1, Hmg20a, Hsd17b8, Hsh2d, Idh2, Ifi206, Ifi208, Ifi213, Ifit1, Ifit2, Ifit3, Igfbp4,
Igha, Ighm, Inpp1, Irf2bpl, Irf7, Itgb3, Itgb7, Jakmip1, Jun, Junb, Kat2b, Kcnab2, Kcnh2, Kctd2, Kifc1, Kifc2, Klf4, Klhdc2, Lgals3bp, Lgals9, Lipa, Manba, Mboat1, Mctp2, Mgst2,
Mppe1, Mr1, Mxd4, Mylip, Myo6, Neil1, Nherf1, Npc2, Cnp, Nsg2, Ntrk3, Nxpe3, Oas1a, Oas1c, Oas2, Oas3, Oasl2, Oxct1, P2rx7, Parp16, Parp9, Pccb, Pdcd4, Pdk1, Pdlim4,
Ggt1, Pglyrp2, Phf11b, Phf11c, Pik3ip1, Plekhn1, Pmel, Polr3gl, Ppm1j, Ppp1r15a, Ppp3cc, Prkacb, Prrt1, Prss34, Psen2, Pstpip1, Pxylp1, Pycard, Rab37, Rab3d, Rabgap1l, Ramp1, Rapgef4, Rasgrp2, Rassf3,
Rcsd1, Rflnb, Rgs11, Rgs14, Rgs2, Rigi, Ripor2, Rmnd1, Rsad2, Rtn4rl1, Rtp4, Samd9l, Scd2, Selplg, Sema4a, Sema4b, Sema4f, Septin1, Septin9, Sgk1, Sh2d3c, Sh3bp1, Sh3glb2, Sidt1, Sigirr,
Sit1, Slamf6, Slc16a5, Slc17a9, Slc25a45, Slc49a4, Slc9a9, Slco3a1, Slfn8, Smpdl3a, Socs3, Sp100, Sp110, Sp140, Spsb1, St8sia4, Stx17, Syne1, Sytl1, Tagln2, Tbc1d10c, Tbc1d16, Tcp11l2, Tet1, Tha1,
Thap3, Themis, Timp2, Tlr1, Tmem191, Tmem63a, Traf3ip2, Traf5, Trib2, Trim30a, Tsc22d3, Tspan32, Ttc7, Txk, Txnip, Uap1l1, Uba7, Unc5a, Usp18, Vim, Vwa8, Xaf1, Zbp1, Zc3h6, Zfp36l2

Down-regulated or lower (250):
Aars1, Abce1, Adarb1, Aen, Ahi1, Aldh18a1, Aoc2, Arhgef3, Arih2, Atad3a, Atf3, Bcat1, Bcl2a1b, Bcl2a1d, Bcl2l1, Bcl6, Bend3, Bhlhe40, Bysl, Cars1, Ccdc86, Ccr8, Cd274, Cd5, Cd69,
Cd82, Cd83, Cdca7, Cdk17, Cdkn1a, Cdv3, Chchd2l2, Chchd4, Chst2, Ciart, Cish, Clic4, Ctps1, Cyp51, Ddx18, Ddx21, Ddx56, Dhx33, Dkc1, Eea1, Egr1, Egr2, Ehd1, Eif1a, Eif3c,
Eif4ebp1, Eprs1, Etf1, Fam98a, Fosl2, Foxp4, Ftsj3, Fubp1, G3bp1, Gars1, Rgs16, Gfi1, Gfod1, Gnl2, Gnl3, Gramd1b, Grwd1, Gtpbp4, Hivep3, Hmgcr, Hspa4l, Hspa9, Iars1, Icos, Idi1,
Ifrd2, Il2ra, Ipo4, Ipo5, Irf4, Irf8, Itm2a, Jak2, Kdm2b, Kdm6b, Klhdc4, Kpna2, Lap3, Lcp2, Lif, Lonrf1, Lta, Ltv1, Lyar, M6pr, Mafg, Malt1, Map2k3, Map3k8, Mapk11,
Mapk6, Mapkapk3, Marcksl1, Mars1, Mat2a, Mettl1, Mfsd2a, Mphosph10, Mrto4, Mthfd2, Naa25, Nab2, Nabp1, Nars1, Ndrg1, Nefh, Nfatc1, Nfkb1, Nfkb2, Nfkbid, Nifk, Nle1, Noc3l, Noc4l, Nol10,
Myc, Nol8, Nol9, Nolc1, Nop16, Nop2, Nop56, Nop58, Nr4a1, Nr4a2, Nr4a3, Nsun2, Nucleolin, Odc1, Orai1, Pa2g4, Pdcd1, Per2, Phb1, Phf10, Phf6, Phgdh, Pisd, Plagl2, Plk3,
Polr1b, Polr1g, Polr3d, Pop1, Pou2af1, Ppa1, Ppan, Ppat, Ppp2r1b, Pprc1, Prmt5, Psat1, Psme3, Pum3, Pus7, Pwp1, Pwp2, Qtrt2, Rab8b, Rars1, Rcc1, Rcl1, Rel, Relb, Rilpl2,
Rnf149, Rnf19a, Rrp1b, Rrp9, Rrs1, Ruvbl1, Sdad1, Sema7a, Septin11, Sesn2, Sh2b3, Sh3bp2, Sh3rf1, Shmt1, Shmt2, Slamf1, Slamf7, Slc16a1, Slc19a1, Slc1a5, Slc29a1, Slc38a1, Slc39a6, Slc3a2, Slc41a1,
Slc5a3, Slc7a1, Slc7a5, Smox, Smyd5, Spred1, Spry1, Sqle, Srm, St6galnac4, Stk40, Stx6, Swap70, Tacc2, Tagap, Tamalin, Tars1, Tbc1d30, Tfrc, Tgfb1, Tgif2, Thop1, Tma16, Tnf, Tnfrsf1b,
Tnfrsf9, Tnfsf11, Tnfsf8, Tomm40, Lcp1, Trib1, Trmt61a, Tsr1, Tuba1c, Txnrd3, Ubash3b, Urb2, Utp15, Utp25, Utp4, Vegfa, Vsir, Wdr43, Wdr75, Xpot, Yars1, Zc3h12d, Zfp52, Zfp948, Zswim4
